# Motor Bearing Sod1 A272C GSE95089 1

Organism: Homo sapiens
Source: Enrichr library RNAseq Automatic GEO Signatures Human
Set type: genes differentially expressed between conditions of a GEO RNA-seq study

Up-regulated or higher (250):
AACS, ABHD2, AC027682.1, ACACA, ACAT2, ADAMTS7, ADGRV1, ADPGK, AHNAK2, AKAP13, ALPK3, ANKRD6, ANP32A, ANXA2, AP3B2, AP3S2, ARHGAP22, ARID3B, ARIH1, ARNT2, ARPIN, BEND4, BIRC5, BTBD1, BTBD3,
C15orf40, C1QL3, C1RL, CD276, CDH20, CDH6, CDH8, CDHR1, CELF6, CEMIP, CENPBD1P, CENPF, CHD2, CHRNA3, CHRNB4, CHSY1, CIB2, CIT, CLK3, CLN6, CLVS2, CNTN2, COMMD4, CORO2B, COX5A,
CRABP1, CRTC3, CSK, CSPG4P10, CSPG4P11, CSPG4P12, CTC-326K19.6, CXCR4, DCHS2, DDC, DHCR24, DHCR7, DNAJA4, DNM1P47, DNM1P51, DOCK10, DSEL, E2F1, EDC3, ENPP2, EPHA7, EPHB1, ETFA, FAM219B, FANCI,
FBXO22, FEM1B, FOXA2, FRAS1, GAL3ST4, GALNT8, GNAT3, GOLGA2P7, GOLGA6L4, GOLGA6L9, GPR62, GRM8, HCN4, HMG20A, HMGCR, HOMER2, HOXA7, HPS1, HS3ST3A1, HS3ST3B1, HSPA1A, HTR3A, IDH2, IGF1R, ILDR2,
IMP3, IREB2, ITGB8, KCTD16, KIF23, KIF7, KIFC1, KLHL25, LGI4, LIMCH1, LIN28A, LINGO1, LMNTD2, LOXL1, LRP2, LRRC7, LSS, LY6G5C, LYSMD4, LZTS1, MAGED4B, MAN2A2, MAN2C1, MAPK11, MED18,
MEF2A, MESD, MEX3B, MKI67, MMRN1, MORF4L1, MRPS11, MYBL2, MYO9A, NEFM, NEIL1, NEO1, NGRN, NKX2-2, NKX6-1, NR2F2, PAQR6, PARP6, PCDH10, PCDHGB7, PDZRN3, PEAK1, PFKFB3, PHGDH, PHOX2A,
PHOX2B, PIAS1, PKM, PLCXD3, PLXNA4, PMEL, POLE, POLG, POU6F2, PRAF2, PRC1, PRKCE, PRPH, PRTG, PRUNE2, PSMA4, PTPN9, PTPRO, RAMAC, RCN2, RFX4, ROBO1, ROBO2, RP11-146B14.1, RP11-235E17.2,
RP11-2C24.9, RP11-382A20.3, RP11-415I12.2, RP11-437B10.1, RP11-598P20.5, RP11-89K11.1, RPLP1, RPS17, RRM2, RTN1, SAMD5, SASH1, SCAMP5, SCAND2P, SCAPER, SCN9A, SCRN1, SEC11A, SEL1L3, SEMA3D, SEMA4B, SFMBT2, SH3GL3, SHISA3, SIM1,
SIN3A, SKIC8, SLC10A4, SLC26A10P, SLC39A4, SLC4A10, SLC9A9, SLITRK4, SNCA, SNRNP25, SNX33, SOX2, ST8SIA2, STOML1, SYNM, SYT4, TARS3, TBX2, TBX20, TBX3, TENM3, THSD7A, TICRR, TLE3, TLN2,
TLNRD1, TMEFF2, TMEM132D, TMEM132E, TOP2A, TOX, TP53I3, TRIM36, TSHZ2, TSPAN3, TSPYL5, U2AF1, UBE2C, UCHL1, ULK3, UNC45A, UNC5C, UNC5D, VPS33B, ZFAND6, ZNF300P1, ZNF562, ZNF592, ZNF710, ZSCAN2

Down-regulated or lower (250):
ACTA2, ACTC1, ACTG2, ACTN1, ACTN4, ADAM19, ADAMTS1, ADAMTS2, ADAMTSL4, ADM, AEBP1, AHNAK, AL513122.1, ALPK2, ANKRD1, ANTXR1, ANXA1, ARL4C, ARNT, ARSJ, ASIC2, AXL, BCL11A, BGN, BMP2,
C1orf198, C20orf96, CALD1, CALU, CAPN6, CAVIN1, CCDC3, CCN1, CCN2, CD248, CDKN1A, CELF3, CERS2, CHPF, CNN1, CNR1, COL11A1, COL12A1, COL1A1, COL1A2, COL3A1, COL4A1, COL4A2, COL5A1, COL5A2,
COL6A2, COL8A1, CPXM1, CRIM1, CSNK2A1, CSRP1, DCN, DDRGK1, DENND4B, DES, DHRS3, DKK2, DLK1, DNAAF9, DPP6, EBF4, ECM1, EDN1, EDN3, EHD2, ELFN2, ELN, EMILIN1, ENSA, EPAS1,
ESRRB, ETS1, FASTKD5, FBN1, FBN2, FERMT2, FKBP1A, FLNB, FLNC, FN1, FOXC1, FOXC2, FOXD1, FSTL1, GADD45A, GATAD2B, GDF6, GDF7, GJA1, GPC3, GPX3, HBEGF, HMCN1, HOXB9, HOXC6,
HOXC8, HS3ST2, HS6ST2, HSPB1, HSPG2, IDH3B, IGF2, IGFBP3, IGFBP4, IGFBP7, IL32, ILF2, ITGA1, ITGA5, ITGB3, ITPA, KLF10, LAMB1, LASP1, LIN7A, LMO3, LMOD1, LOX, LOXL2, LPP,
LRRC61, LUM, MAGEH1, MAMDC2, MAP3K7CL, MBTPS2, MCL1, MID1IP1, MLLT11, MMEL1, MMP14, MRC2, MRPL9, MRPS26, MXRA8, MYH3, MYH9, MYL1, MYL11, MYL4, MYL9, MYOCD, MYOF, NABP1, NEXN,
NID1, NLRP2, NNMT, NOP56, NOTCH2, NPPB, NRN1, NRSN2, NSFL1C, OLFM1, PAPPA, PBX3, PCDHGA10, PCED1A, PCSK1, PCSK7, PDE1C, PDGFA, PDGFRA, PDGFRB, PDLIM5, PEAR1, PFKP, PHLDA1, PI4KB,
PIP5K1A, PMEPA1, POGZ, PPIEL, PRSS23, PSMB4, PSMD4, PSMF1, PTPRA, PTPRU, RAPGEF3, RBCK1, RCN1, RET, RGS5, RP5-1187M17.10, RRAS, S100A11, S100A6, SALL3, SCNM1, SCRT2, SERPINE1, SERPINH1, SESN3,
SETDB1, SEZ6L, SHROOM2, SLC24A3, SLC5A7, SLC9A7, SMS, SNPH, SNRPB, SNX27, SORBS3, SOX12, SOX14, SPARC, SPX, ST3GAL1, STC2, STK35, SVEP1, SYNPO2, SYT2, TAGLN, TBC1D20, TCERG1L, TDRKH,
TGM2, TIMP3, TLL1, TMEM74B, TNNI1, TNR, TPM1, TPM2, TUBB6, TUFT1, TXNIP, VASN, VCAN, VGLL3, VPS16, VPS72, VSTM2B, VSTM2L, VSX2, WHRN, WNK4, ZBED10P, ZCCHC3, ZNF687, ZNF835

Study: GSE95089
